Gene list: RPS6KA1 knockdown 96h PC3
Species: Homo sapiens
Database: Enrichr library L1000 Kinase and GPCR Perturbations
Set type: genes differentially expressed after knockdown, knockout, mutation or overexpression of the named gene
Resource: https://clue.io/

Up-regulated or higher (300):
ABL1, ACOX2, ACTG1, ADAM18, AFF3, AGRP, ALOX12P2, ALPK1, AMBP, APBB1, APPL1, ARHGEF12, ARHGEF15, ASMTL-AS1, ATP2B3, ATXN3, ATXN7, AVIL, AVPR2, B3GALT1, B3GALT5, BARX1, BBX, BCKDK, BET1,
BFSP2, BLCAP, BPI, BTNL2, C1QL1, C5AR2, CACNA1E, CACNA1G, CACNG1, CAMKK2, CATSPERG, CCDC40, CCNK, CD93, CDIP1, CDK3, CDR1, CDX2, CEACAM3, CEACAM4, CFAP46, CNOT4, COL6A1, COL8A1, CORO1A,
COX6A2, CROCCP3, CTDSPL, CUEDC2, CUL9, CXCL2, CYP2C9, CYP46A1, CYRIB, DCLRE1B, DDX27, DECR2, DGCR2, DIAPH2-AS1, DLGAP1, DMPK, DMWD, DOP1B, DRD1, DRD5, DUSP21, E2F4, EFNA5, ELOA2, ELSPBP1,
EPHA5, EPM2A, EPN3, ESRRB, ETV2, ETV3, FETUB, FIP1L1, FN3K, FSCN2, FTL, FXN, G6PC2, GABRB2, GABRQ, GAD2, GAST, GBX1, GBX2, GGA1, GH1, GLRA1, GLRA2, GNRH2, GP1BB,
GPR12, GPR25, GRIN1, GRM2, GSDMB, H2BC14, H2BC7, H3C8, H4C7, HCG9, HDAC7, HDLBP, HEXA, HIF3A, HNRNPA2B1, HOXA6, HOXD12, HRC, HRH3, HSPB3, HTR1A, HTR4, HYAL4, IFT122, IKZF2,
IMPG1, KCNMB3, KIF25, KIR2DL1, KIR2DS3, KIR2DS4, KIR3DS1, KRT35, KRTAP1-3, KRTAP2-4, LAMTOR2, LDB3, LHCGR, LIAS, LMO4, LOC157562, LOC400084, LRRC14, MAD1L1, MAGEB3, MAGEB4, MAMLD1, MAP2K5, MAP2K7, MAPK7,
MAPKAPK5, MASP1, MC3R, MC5R, MEF2D, MEOX2, MGAT1, MGAT5, MID2, MMP27, MMS19, MTMR10, MTSS2, MUC2, MUC3A, MYF5, MYH1, NAA80, NAGK, NDUFAF5, NEK11, NEU3, NEUROD2, NIPBL, NOL7,
NOVA2, NUBP2, NUDCD3, NUDT7, OBSCN, OMG, OMP, OPRD1, OPRK1, OR11A1, OR2F2, OR2J3, OR3A1, OR3A3, OTOF, P2RX6, P2RY4, PCDHA2, PCDHB3, PCDHGA1, PDE6A, PDYN, PISD, PLA2G2F, PMM1,
PNP, POFUT2, POU4F3, PPP1R2C, PPP1R37, PPY2P, PRAMEF10, PRKCE, PRKN, PROC, PSG2, PTGIR, RACK1, RAD52, RAPGEF4, RASGRF1, RBM12B-AS1, RBMXL2, REEP2, RFX3, RNF40, RPL24, RPL3, RPS16, RPS20,
SAMD14, SAMD4B, SCN2B, SCN4A, SCN8A, SCNN1D, SEMA4G, SEMG2, SHARPIN, SIX2, SLC12A5, SLC17A2, SLC1A7, SLC25A30, SLC27A3, SLC4A5, SMAD5-AS1, SMG7-AS1, SMIM2, SOX4, SPATA1, SPATA31C2, SPPL2B, SSTR1, SSX7,
SUGP1, SYN2, TAF6, TAOK2, TAS2R3, TBCD, TBX6, TDRKH, TECTA, THOC1, TLL2, TM4SF5, TMEM161A, TNNT3, TNXB, TOX4, TP53I11, TPM3, TPT1, TRAPPC6A, TRAPPC9, TRPC1, TRPV5, TUBA1C, TUBB7P,
TUBG2, TXNIP, UCN, USP29, USP32, UTF1, VCAM1, VENTX, VIL1, WDR25, WLS, WNT1, XCR1, ZBTB7A, ZFP36, ZMAT5, ZNF440, ZNF460, ZNF471, ZNF589, ZNF613, ZNF646, ZNF667, ZNF768, ZNF771

Down-regulated or lower (300):
CEP76, MC2R, ANO1, SPRING1, STAG2, DDX28, KLRC4, ODAM, TTC22, RPS6KA1, GLG1, ERLIN2, CMPK1, PIN1, DRP2, EIF4B, E2F1, FAM224A, ANXA3, DMAC2L, SMARCA2, SNHG20, PIP5K1A, CD33, PDPR,
SLC18A1, PPP2R5D, IFNA10, GAGE1, LLGL1, MTDH, MGA, INCENP, TCP10L, DCAF1, PPM1G, TNFAIP1, SLC19A4P, EMILIN2, CHAC1, C14ORF56, CPNE3, PTPN1, MTMR14, IFNA17, RNF7, CELF3, MTCL2, PLAC4, ILK,
DNTTIP2, ATG3, CACNA1D, COLEC10, TIMP1, TMEM160, GABRA3, USH2A, RSU1, FUBP1, FSHR, GDAP2, TBC1D19, ADAM22, PAX4, DOT1L, TESPA1, LINC00328, TSC22D2, KCNQ3, AKR7A2, SSR1, PAX3, REV1, CNOT9,
RHO, LOC100134713, ZNF142, CD47, DDX18, PROP1, AIPL1, KIF13A, FAM76A, QSER1, DDB1, SH3BP2, WNT8B, RBBP5, A1CF, MPL, EXOC6B, PER2, PVR, MIEF1, GMCL1, HADH, CLASP2, MIR600HG, HNRNPR,
PPP2R5E, MS4A3, CDK2, NPY4R, H3-4, MAK, EXOSC2, HOXB13, BRCA1, USP49, MCTP2, KATNB1, RFC5, CNOT1, CHRM2, AOC2, LOC441204, KRT36, FOSL1, MEGF9, HLA-DMA, NCAPG2, SLC25A31, CYP26B1, NDRG4,
ALOXE3, IGHG1, SIGLEC8, ELOA, SLC19A1, FANCI, SRRM1, IGKV1D-8, CCDC33, HS3ST1, KRT37, NPY2R, PHTF1, LOC100131532, NUP188, CCDC9, TAF6L, LBR, SCAND2P, TLL1, TLK2, PAK2, GART, DICER1, NR6A1,
BIRC5, ACRV1, ZNF695, RHBDL1, GLB1L, EMC1, PAK4, ACVR2A, VAV1, NRF1, GRM8, MYCBP, MYOD1, LENEP, FBXO41, ANKS1B, CHST3, ZNF343, ZDHHC18, CSRP1, GFOD2, DCAKD, LINC01711, FOXRED2, PRRG2,
KCNA4, RNF220, KBTBD4, AKIRIN1, NHERF4, GP5, IFNA21, OR2B6, GDAP1, KRT83, SLC67A2, KRTAP5-9, GP6, MORC3, DMTN, BTD, ASCL1, GARNL3, SIRPB1, BMP3, HS3ST3B1, HSPA4L, MTNR1A, BECN1, RIMS2,
NHEJ1, PIK3CD, PHLPP2, AGFG1, KIF15, CD8B, NUMA1, POP1, SERP1, ZNF510, LYRM1, STAMBPL1, HES2, TIMELESS, HEXA-AS1, ZFP69B, LIG4, LRRC41, GPR107, EYA3, PRC1, SDHB, ZSWIM1, IGSF3, CUL3,
FOXD2, GFRA3, NPHS1, SMC1A, BUB1, SCN9A, SLC8A1, AKIRIN2-AS1, NSD3, RABL3, DOCK5, JAK3, FAM66D, PLK3, TMEM242, ZNF212, GUCA1B, CADPS, MAP3K6, KNL1, RABIF, IST1, PTPRJ, KCNC4, DZIP3,
NCSTN, SNRNP27, TOR1AIP1, LSG1, KRT84, JAM3, CDC25C, CDC123, ZNF280B, PDC, FASTK, ACSBG1, C16orf95, COX10, PGBD5, TIMM17B, AKAP6, ARRB1, SRSF2, DMC1, LY6G5C, PTPN11, BCORL1, AEN, COL18A1,
USP22, EXOSC9, JPT2, RBM19, PFKFB2, TCP11, SLC7A6, NCOA4, SPATA2, HYAL3, PLAGL2, RBM26, RAD17, CDKN2D, AHCYL2, ZC3HAV1, ROPN1B, EXOG, EMID1, ERO1A, JADE1, CCDC86, RPP30, CDH20, NCK1
